Organism: Homo sapiens
Source: Enrichr library LINCS L1000 Chem Pert
Set type: genes differentially expressed after treatment with a drug or compound
Resource: https://clue.io/

Up-regulated or higher (55):
- SIK1 (salt inducible kinase 1)
- PGGHG (protein-glucosylgalactosylhydroxylysine glucosidase)
- MPZL2 (myelin protein zero like 2)
- NNMT (nicotinamide N-methyltransferase)
- TSPAN13 (tetraspanin 13)
- BICC1 (BicC family RNA binding protein 1)
- SCNN1A (sodium channel epithelial 1 subunit alpha)
- CFI (complement factor I)
- FLRT3 (fibronectin leucine rich transmembrane protein 3)
- IGKV1-5 (immunoglobulin kappa variable 1-5)
- CPA3 (carboxypeptidase A3)
- H1-0 (H1.0 linker histone)
- CXCL14 (C-X-C motif chemokine ligand 14)
- CA12 (carbonic anhydrase 12)
- IGFBP2 (insulin like growth factor binding protein 2)
- IGKV4-1 (immunoglobulin kappa variable 4-1)
- AREG (amphiregulin)
- CDH11 (cadherin 11)
- JAG1 (jagged canonical Notch ligand 1)
- DHCR24 (24-dehydrocholesterol reductase)
- LAPTM4B (lysosomal protein transmembrane 4 beta)
- SELENOP (selenoprotein P)
- ZBTB16 (zinc finger and BTB domain containing 16)
- RGS2 (regulator of G protein signaling 2)
- ZNF331 (zinc finger protein 331)
- CDH1 (cadherin 1)
- CD24 (CD24 molecule)
- CHI3L1 (chitinase 3 like 1)
- TFPI (tissue factor pathway inhibitor)
- MAPT (microtubule associated protein tau)
- MT1HL1 (metallothionein 1H like 1)
- IFITM1 (interferon induced transmembrane protein 1)
- CHAC1 (ChaC glutathione specific gamma-glutamylcyclotransferase 1)
- HPGD (15-hydroxyprostaglandin dehydrogenase)
- BMP2 (bone morphogenetic protein 2)
- ITGA6 (integrin subunit alpha 6)
- TEX10 (testis expressed 10)
- OLFML3 (olfactomedin like 3)
- ELF3 (E74 like ETS transcription factor 3)
- MT1H (metallothionein 1H)
- CLC (Charcot-Leyden crystal galectin)
- ID1 (inhibitor of DNA binding 1)
- CREB1 (cAMP responsive element binding protein 1)
- ALDH2 (aldehyde dehydrogenase 2 family member)
- IGL (immunoglobulin lambda locus)
- CXCL12 (C-X-C motif chemokine ligand 12)
- GALNT3 (polypeptide N-acetylgalactosaminyltransferase 3)
- ST3GAL5 (ST3 beta-galactoside alpha-2,3-sialyltransferase 5)
- SLC30A1 (solute carrier family 30 member 1)
- SERPINA1 (serpin family A member 1)
- PRKCI (protein kinase C iota)
- TACSTD2 (tumor associated calcium signal transducer 2)
- STK32B (serine/threonine kinase 32B)
- EREG (epiregulin)
- SORL1 (sortilin related receptor 1)

Down-regulated or lower (28):
AKAP12, ANXA6, AP1S2, ASAP2, BEX1, DEGS1, FGL2, FHL1, FLNA, IGFBP3, KCTD12, KLF4, KMO, MYL9, NEFH, NR2F2, NREP, PAN2, PAPSS2, PFKP, PTGER4, RPL31, SAMHD1, SCGB2A2, SLC16A3,
SMTN, SNAP25, TUBA1A

Set: LJP007 PC3 24H-HG-9-91-01-3.33
